Piroxicam_NCI-H2122
Homo sapiens, Harmonizome dataset Tahoe Therapeutics Tahoe 100M Perturbation Atlas

Piroxicam perturbation in NCI-H2122 cell line (Tahoe Therapeutics)

Set type: drug perturbation
Association: gene-drug perturbation associations by differential expression of gene following drug perturbation
Measurement: gene expression by RNA-seq

Increased expression (100):
- HSP90B1 (heat shock protein 90 beta family member 1)
- ERO1A (endoplasmic reticulum oxidoreductase 1 alpha)
- SERPINE1 (serpin family E member 1)
- ITGB1 (integrin subunit beta 1)
- UBR5 (ubiquitin protein ligase E3 component n-recognin 5)
- MYO10 (myosin X)
- LAMB3 (laminin subunit beta 3)
- ATP13A3 (ATPase 13A3)
- MYH9 (myosin heavy chain 9)
- LOX (lysyl oxidase)
- P4HB (prolyl 4-hydroxylase subunit beta)
- CD55 (CD55 molecule (Cromer blood group))
- EEF1A1 (eukaryotic translation elongation factor 1 alpha 1)
- STC1 (stanniocalcin 1)
- INHBA (inhibin subunit beta A)
- ANXA2 (annexin A2)
- PICALM (phosphatidylinositol binding clathrin assembly protein)
- RAI14 (retinoic acid induced 14)
- GRB10 (growth factor receptor bound protein 10)
- IGFBP3 (insulin like growth factor binding protein 3)
- RAB7A (RAB7A, member RAS oncogene family)
- ELL2 (elongation factor for RNA polymerase II 2)
- TPT1 (tumor protein, translationally-controlled 1)
- CUL3 (cullin 3)
- KIAA1217 (KIAA1217)
- ATP1A4 (ATPase Na+/K+ transporting subunit alpha 4)
- ADAMTS6 (ADAM metallopeptidase with thrombospondin type 1 motif 6)
- LOXL2 (lysyl oxidase like 2)
- LAMC1 (laminin subunit gamma 1)
- COL6A3 (collagen type VI alpha 3 chain)
- SRGAP1 (SLIT-ROBO Rho GTPase activating protein 1)
- SEC61A1 (SEC61 translocon subunit alpha 1)
- OSBPL9 (oxysterol binding protein like 9)
- VEGFA (vascular endothelial growth factor A)
- TXNRD1 (thioredoxin reductase 1)
- COL5A1 (collagen type V alpha 1 chain)
- COPA (coat protein complex I subunit alpha)
- ARIH1 (ariadne RBR E3 ubiquitin protein ligase 1)
- PITPNC1 (phosphatidylinositol transfer protein cytoplasmic 1)
- ESYT2 (extended synaptotagmin 2)
- HOOK2 (hook microtubule tethering protein 2)
- DDX3X (DEAD-box helicase 3 X-linked)
- UBAP2L (ubiquitin associated protein 2 like)
- NDRG1 (N-myc downstream regulated 1)
- NRCAM (neuronal cell adhesion molecule)
- AKAP12 (A-kinase anchoring protein 12)
- CLTC (clathrin heavy chain)
- TUFT1 (tuftelin 1)
- EFNA5 (ephrin A5)
- BPTF (bromodomain PHD finger transcription factor)
- SBNO1 (strawberry notch homolog 1)
- SCD (stearoyl-CoA desaturase)
- PRKCA (protein kinase C alpha)
- UBE2O (ubiquitin conjugating enzyme E2 O)
- TBC1D22A (TBC1 domain family member 22A)
- CANX (calnexin)
- USP9Y (ubiquitin specific peptidase 9 Y-linked)
- MUC16 (mucin 16, cell surface associated)
- EGFR (epidermal growth factor receptor)
- KDM4C (lysine demethylase 4C)
- KTN1 (kinectin 1)
- PDIA3 (protein disulfide isomerase family A member 3)
- WDR43 (WD repeat domain 43)
- PCBP3 (poly(rC) binding protein 3)
- SEC31A (SEC31 homolog A, COPII component)
- DCBLD2 (discoidin, CUB and LCCL domain containing 2)
- NUMB (NUMB endocytic adaptor protein)
- TFPI (tissue factor pathway inhibitor)
- YWHAG (tyrosine 3-monooxygenase/tryptophan 5-monooxygenase activation protein gamma)
- FAM13A (family with sequence similarity 13 member A)
- GNPDA1 (glucosamine-6-phosphate deaminase 1)
- SRRM2 (serine/arginine repetitive matrix 2)
- COL5A2 (collagen type V alpha 2 chain)
- AGAP1 (ArfGAP with GTPase domain, ankyrin repeat and PH domain 1)
- KHDRBS1 (KH RNA binding domain containing, signal transduction associated 1)
- CSDE1 (cold shock domain containing E1)
- SEC23A (SEC23 homolog A, COPII component)
- ATOSA (atos homolog A)
- RACK1 (receptor for activated C kinase 1)
- ATF3 (activating transcription factor 3)
- DSCAM (DS cell adhesion molecule)
- ARFIP1 (ARF interacting protein 1)
- MGAT5 (alpha-1,6-mannosylglycoprotein 6-beta-N-acetylglucosaminyltransferase)
- RPL7A (ribosomal protein L7a)
- TMEM178B (transmembrane protein 178B)
- WDR26 (WD repeat domain 26)
- PTPN12 (protein tyrosine phosphatase non-receptor type 12)
- NCOR2 (nuclear receptor corepressor 2)
- TMEM87A (transmembrane protein 87A)
- ANKIB1 (ankyrin repeat and IBR domain containing 1)
- ASPH (aspartate beta-hydroxylase)
- CEACAM5 (CEA cell adhesion molecule 5)
- NOP58 (NOP58 ribonucleoprotein)
- MAML3 (mastermind like transcriptional coactivator 3)
- WDR45B (WD repeat domain 45B)
- MSI2 (musashi RNA binding protein 2)
- PRELID2 (PRELI domain containing 2)
- TOP1 (DNA topoisomerase I)
- FLNB (filamin B)
- KMT2C (lysine methyltransferase 2C)

Decreased expression (100):
- NKD1 (NKD inhibitor of Wnt signaling pathway 1)
- PTMA (prothymosin alpha)
- FN1 (fibronectin 1)
- ROBO2 (roundabout guidance receptor 2)
- VIM (vimentin)
- PABPC1 (poly(A) binding protein cytoplasmic 1)
- MCTP1 (multiple C2 and transmembrane domain containing 1)
- NAMPT (nicotinamide phosphoribosyltransferase)
- EEF2 (eukaryotic translation elongation factor 2)
- RPS19 (ribosomal protein S19)
- RPS6 (ribosomal protein S6)
- RERE (arginine-glutamic acid dipeptide repeats)
- SEPTIN7 (septin 7)
- RTN4 (reticulon 4)
- PEAK1 (pseudopodium enriched atypical kinase 1)
- RB1CC1 (RB1 inducible coiled-coil 1)
- CXCL8 (C-X-C motif chemokine ligand 8)
- MBNL1 (muscleblind like splicing regulator 1)
- SRPK2 (SRSF protein kinase 2)
- USP33 (ubiquitin specific peptidase 33)
- ZNF638 (zinc finger protein 638)
- RLF (RLF zinc finger)
- RPLP1 (ribosomal protein lateral stalk subunit P1)
- AGO3 (argonaute RISC catalytic component 3)
- PTK2 (protein tyrosine kinase 2)
- ANKHD1 (ankyrin repeat and KH domain containing 1)
- POTEF (POTE ankyrin domain family member F)
- INSIG1 (insulin induced gene 1)
- MAGI3 (membrane associated guanylate kinase, WW and PDZ domain containing 3)
- ZEB1 (zinc finger E-box binding homeobox 1)
- GBE1 (1,4-alpha-glucan branching enzyme 1)
- ASCC3 (activating signal cointegrator 1 complex subunit 3)
- RNF145 (ring finger protein 145)
- PNRC1 (proline rich nuclear receptor coactivator 1)
- HSP90AB1 (heat shock protein 90 alpha family class B member 1)
- GAPDH (glyceraldehyde-3-phosphate dehydrogenase)
- EPS8 (EGFR pathway substrate 8, signaling adaptor)
- RPS5 (ribosomal protein S5)
- GOLGB1 (golgin B1)
- ZFAND3 (zinc finger AN1-type containing 3)
- RPL8 (ribosomal protein L8)
- COPB1 (coat protein complex I subunit beta 1)
- GNAQ (G protein subunit alpha q)
- CEMIP2 (cell migration inducing hyaluronidase 2)
- STAU1 (staufen double-stranded RNA binding protein 1)
- STAT3 (signal transducer and activator of transcription 3)
- RPS12 (ribosomal protein S12)
- TAF1D (TATA-box binding protein associated factor, RNA polymerase I subunit D)
- KIF5B (kinesin family member 5B)
- PLK2 (polo like kinase 2)
- ERBB4 (erb-b2 receptor tyrosine kinase 4)
- RPS4X (ribosomal protein S4 X-linked)
- LMAN1 (lectin, mannose binding 1)
- CUL4A (cullin 4A)
- STAU2 (staufen double-stranded RNA binding protein 2)
- SCAF11 (SR-related CTD associated factor 11)
- DDIT4 (DNA damage inducible transcript 4)
- CARD16 (caspase recruitment domain family member 16)
- ILRUN (inflammation and lipid regulator with UBA-like and NBR1-like domains)
- PDE10A (phosphodiesterase 10A)
- ZNF292 (zinc finger protein 292)
- PIK3CA (phosphatidylinositol-4,5-bisphosphate 3-kinase catalytic subunit alpha)
- LSM14A (LSM14A mRNA processing body assembly factor)
- TIAL1 (TIA1 cytotoxic granule associated RNA binding protein like 1)
- PDE4D (phosphodiesterase 4D)
- IGF2BP3 (insulin like growth factor 2 mRNA binding protein 3)
- HELZ (helicase with zinc finger)
- YAP1 (Yes1 associated transcriptional regulator)
- PPP6R3 (protein phosphatase 6 regulatory subunit 3)
- ENO1 (enolase 1)
- EXT1 (exostosin glycosyltransferase 1)
- SYPL1 (synaptophysin like 1)
- HSPD1 (heat shock protein family D (Hsp60) member 1)
- CDK19 (cyclin dependent kinase 19)
- REV3L (REV3 like, DNA directed polymerase zeta catalytic subunit)
- TBC1D5 (TBC1 domain family member 5)
- CCNI (cyclin I)
- PALM2AKAP2 (PALM2 and AKAP2 fusion)
- WAPL (WAPL cohesin release factor)
- AK1 (adenylate kinase 1)
- RPL35 (ribosomal protein L35)
- RUNX1 (RUNX family transcription factor 1)
- AFDN (afadin, adherens junction formation factor)
- RPL7 (ribosomal protein L7)
- NCOR1 (nuclear receptor corepressor 1)
- CYRIB (CYFIP related Rac1 interactor B)
- PTPN13 (protein tyrosine phosphatase non-receptor type 13)
- PPFIA1 (PPFI scaffold protein A1)
- GPC6 (glypican 6)
- SDCBP (syndecan binding protein)
- CNKSR3 (CNKSR family member 3)
- NFE2L2 (NFE2 like bZIP transcription factor 2)
- TMSB10 (thymosin beta 10)
- ACSL3 (acyl-CoA synthetase long chain family member 3)
- PPP1R2 (protein phosphatase 1 regulatory inhibitor subunit 2)
- HNRNPC (heterogeneous nuclear ribonucleoprotein C)
- MAP4K4 (mitogen-activated protein kinase kinase kinase kinase 4)
- SRSF11 (serine and arginine rich splicing factor 11)
- SEMA3A (semaphorin 3A)
- KCNMA1 (potassium calcium-activated channel subfamily M alpha 1)
